Organism: Homo sapiens
Source: Enrichr library LINCS L1000 Chem Pert
Set type: genes differentially expressed after treatment with a drug or compound
Resource: https://clue.io/

Up-regulated or higher (138):
CNTN1, CEACAM5, DTL, CDV3, FGF5, PRCP, CLDN7, HERC6, APEH, ATP1A1, CACYBP, PAPPA2, AMZ2, GPC1, C5, BSPRY, ERGIC3, LOXL1, SYNGR3, ATP11A, FGA, FOXC2, PTK2B, RITA1, UBQLN2,
CCDC59, EP300, ATP6V1E1, FAM149B1, POU5F1P4, ANK1, EBAG9, PIP4K2C, ARHGAP28, AASS, REG1CP, MELK, CBX3, CASKIN2, CNMD, ACTG1, STIMATE, CLN3, HOMER2, CENPC, CD81, ECD, IGHM, ESR1, SZRD1,
ANKRD12, MBNL1, GDI2, HLF, HNF4G, ERLIN1, UBE3B, EML3, ARF6, CNPY2, ALDOB, BBX, H2BC4, SLC30A10, ARL6IP1, DHRS9, CD86, ARHGAP35, GPR22, RAD50, PRY, HNRNPAB, CCL25, DNAH9, CYLD,
BRWD1, TSR3, PRR5, SMNDC1, AMT, EDA, HEMK1, GRN, CDHR1, PNP, DICER1, ANKRA2, CA12, FBXL6, DCAF10, ANKRD10, ELAC2, BNC2, C11orf71, GPX2, CARMIL1, LAP3, CEP104, ATOX1, NAXD,
GAS2, ZNF586, CRB1, SH3BP5, EPS8L1, KLHL21, BATF, C1QA, MBNL3, SLC27A3, AKR1B1, DSG2, PHGDH, CCR9, CDC40, DYNC2LI1, CFH, BHMT, COPZ2, AMDHD2, MPIG6B, CHMP1B, NALF1, ASAH1, ELF5,
ADH5, UTP25, HSP90B1, GNAS, JPT2, ABCA2, CENPI, DNASE1L1, VWA7, TAF1A, HCRT, HSPH1, BAP1

Down-regulated or lower (62):
- DUSP7 (dual specificity phosphatase 7)
- BECN1 (beclin 1)
- ARID3B (AT-rich interaction domain 3B)
- MFNG (MFNG O-fucosylpeptide 3-beta-N-acetylglucosaminyltransferase)
- GAR1 (GAR1 ribonucleoprotein)
- ZNF768 (zinc finger protein 768)
- IFFO1 (intermediate filament family orphan 1)
- TMEM132A (transmembrane protein 132A)
- DCP1A (decapping mRNA 1A)
- CNOT4 (CCR4-NOT transcription complex subunit 4)
- JADE2 (jade family PHD finger 2)
- CXCR5 (C-X-C motif chemokine receptor 5)
- YRDC (yrdC N6-threonylcarbamoyltransferase domain containing)
- ADAMTS7 (ADAM metallopeptidase with thrombospondin type 1 motif 7)
- MPP3 (MAGUK p55 scaffold protein 3)
- BMP7 (bone morphogenetic protein 7)
- CALM1 (calmodulin 1)
- TXNL4B (thioredoxin like 4B)
- BZW1 (basic leucine zipper and W2 domains 1)
- BCAR3 (BCAR3 adaptor protein, NSP family member)
- BTN3A1 (butyrophilin subfamily 3 member A1)
- APOBEC1 (apolipoprotein B mRNA editing enzyme catalytic subunit 1)
- UBR5 (ubiquitin protein ligase E3 component n-recognin 5)
- CCDC33 (coiled-coil domain containing 33)
- COPB2 (coat protein complex I subunit beta 2)
- AGXT (alanine--glyoxylate aminotransferase)
- LHCGR (luteinizing hormone/choriogonadotropin receptor)
- EYA2 (EYA transcriptional coactivator and phosphatase 2)
- PPID (peptidylprolyl isomerase D)
- CLUL1 (clusterin like 1)
- GABBR2 (gamma-aminobutyric acid type B receptor subunit 2)
- PGGT1B (protein geranylgeranyltransferase type I subunit beta)
- LSR (lipolysis stimulated lipoprotein receptor)
- IL1R1 (interleukin 1 receptor type 1)
- ARID5B (AT-rich interaction domain 5B)
- NRCAM (neuronal cell adhesion molecule)
- GPD2 (glycerol-3-phosphate dehydrogenase 2)
- BMAL1 (basic helix-loop-helix ARNT like 1)
- DNAH6 (dynein axonemal heavy chain 6)
- NPAS2 (neuronal PAS domain protein 2)
- AGPAT1 (1-acylglycerol-3-phosphate O-acyltransferase 1)
- LPCAT4 (lysophosphatidylcholine acyltransferase 4)
- BBIP1 (BBSome interacting protein 1)
- CCDC40 (coiled-coil domain 40 molecular ruler complex subunit)
- CD164 (CD164 molecule)
- ITGA2B (integrin subunit alpha 2b)
- SYNRG (synergin gamma)
- KCND3 (potassium voltage-gated channel subfamily D member 3)
- AIF1 (allograft inflammatory factor 1)
- AASDHPPT (aminoadipate-semialdehyde dehydrogenase-phosphopantetheinyl transferase)
- PPFIBP2 (PPFIB scaffold protein 2)
- IL27RA (interleukin 27 receptor subunit alpha)
- DCPS (decapping enzyme, scavenger)
- ZNF132 (zinc finger protein 132)
- HUS1 (HUS1 checkpoint clamp component)
- PRAMEF11 (PRAME family member 11)
- TM4SF1 (transmembrane 4 L six family member 1)
- SPAG7 (sperm associated antigen 7)
- GNPAT (glyceronephosphate O-acyltransferase)
- COPS7B (COP9 signalosome subunit 7B)
- CALU (calumenin)
- KCNJ16 (potassium inwardly rectifying channel subfamily J member 16)

Gene set: CPC012 MCF7 6H-st056792-10.0
